# GSE203308_7_v_10_brf1_mouse

Organism: Mus musculus (genes given as human orthologs)
Source: Harmonizome dataset RummaGEO Gene Perturbation Signatures
Set type: gene perturbation
Association: gene-gene perturbation associations by differential expression of genes across RNA-seq samples from NCBI GEO
Measurement: gene expression by RNA-seq

scrbd4 cell line st2 stromal cells scramble control shbrf1 osteoblast differentiation vs shbrd0 cell line st2 stromal cells brf1 knockdown osteoblast differentiation (RummaGEO, )

Increased expression (411):
NOP16, PSRC1, EIF3H, SSRP1, KRT13, ADM, KRT14, ATPAF2, HTR2A, CKS2, XRCC6, SDC4, ANXA3, ROPN1L, TMEM107, TRPA1, TFDP1, PRDX4, C1QBP, RRM2, CCT3, HNRNPM, PSAT1, FGGY, MBOAT1,
SLC2A2, EXOSC2, C11orf86, SMAD9, CEP89, STBD1, TMEM171, CAVIN2, OAT, GPRC5A, FCF1, BTG2, ADRA1B, RAB32, RNF145, PDIA6, IFT25, PKP2, RFC5, FABP5, DCHS2, GARS1, SLC19A2, CASP14, SLC25A5,
CDC25B, CCT2, MCM6, NUP107, EEF1B2, RPL4, ARL6IP5, CLDND1, MSLN, SPON1, MCFD2, GCLM, RFC3, LYPLAL1, TMCC3, PTGR1, MRPL30, CDC25C, WDR1, ERCC8, TMEM183A, PDCD6, MRPL39, MRPS5, MRPL49,
TMEM128, GEMIN6, RPL22, LURAP1L, TALDO1, FANCD2, MTHFD2, PDK1, CTSH, CTXND1, CELF4, SPAG5, EEF1D, ANKRD1, MSH5, DUT, APLN, PRDX3, RIPK2, SYK, CHD1L, PLK2, CDCA5, PDHX, XPNPEP2,
EEF1A1, RMDN3, TDRD7, MOK, SFXN1, RASSF3, TNNI3, MRPS35, PROCR, TESK2, EXOSC1, CPB1, TPM3, CDHR1, ESD, TAGLN2, SNRPA1, GLS2, GLUL, BIRC5, KCMF1, CENPA, NQO1, CCNA2, EXO1,
MB21D2, GMNN, AURKA, SAE1, MMACHC, CDC6, STRADB, ALDH3A1, CCNE1, HMGN1, PDE8B, RPS27A, GSDME, RFC4, TM4SF1, EME1, PA2G4, BCAT1, NUP43, TARS1, NUP205, TMEFF2, GINS1, PTMA, WDR77,
ARL16, PGAM1, ARMCX2, POU2AF1, FANCA, KDELR3, PEG10, ALG8, METAP1, TES, EXOSC8, NOLC1, DNAJC9, HAUS8, MYBBP1A, CENPU, CSGALNACT1, EIF4B, CDKN3, DSCC1, EMX2, CGREF1, CPN1, ATIC, BDNF,
BUB1B, PPIE, CDC45, NSUN2, ACSL1, SF3A3, SQOR, DNAH6, PGK1, HMGN2, SMU1, DGLUCY, ZNHIT3, POLR1G, MPP1, RPA1, PPA1, RPS4X, PCOLCE2, STEAP1, NUDT21, S100A6, DLGAP5, CDK1, COCH,
MLEC, VTI1B, TROAP, KIF23, CMSS1, SMOC2, PTGS1, RRP15, HBEGF, CAVIN4, RAB7B, TDRKH, AIF1L, GATM, CCT5, PARM1, PTTG1, UQCRFS1, WEE1, IARS1, TXNIP, IPO5, PAX8, MSN, ANAPC15,
KCNF1, CDCA3, RRAS2, UBE2C, DTWD1, C11orf98, MCTP2, CDCA8, DDX39A, CDA, CD300LB, KIF22, MCUB, LAP3, MELK, PPL, RPA2, ABCC4, TUT1, DDAH1, TSPAN5, NDE1, KIF2C, HDGF, TRIM16,
KPNB1, SEPHS2, PODXL, CD9, PFDN1, ADH7, IMPDH2, URB2, TOMM22, FAM162A, GTSE1, KRT80, STYK1, ANXA7, KNSTRN, EFCAB11, MICAL2, DDB1, MED8, STMN2, NIPSNAP1, ACTL6A, TRAIP, GLIPR2, MCM10,
ERH, CCN2, CDK5RAP1, TTC4, CCNB1, OSBPL3, COMMD2, GCSH, RPS6, RPL36A, PSMD13, CTPS1, IGBP1, EEF1E1, NRN1, ZNF365, RNF4, STMN1, RACGAP1, CCDC9B, ME2, ASNS, RPL36AL, TXNRD1, CLNS1A,
OSER1, PAK1IP1, PRC1, ANXA2, TNFAIP1, TMEM185A, TAFA5, POLR2H, GLT8D2, RAD51, CCSER1, MRPL51, MTRR, ID4, TUBGCP3, RANGAP1, KMT5A, SUV39H1, NUP35, C3AR1, TYMS, GPATCH4, RIOX2, ID2, CPOX,
KIF20A, MPHOSPH6, SLC7A1, MTFR1, OXSR1, TM4SF4, SPC24, SRXN1, RPL19, DHRS9, FHL1, MRPL24, ACER1, SELP, E2F7, TXN, AK2, FGD3, RTN4, LDHA, CALM1, SUCLG1, MFAP3L, RANBP1, PSMD2,
EFNB2, EIF2B5, FYB2, SLTM, ANP32B, MRPL44, MRPL11, CARHSP1, SNU13, LAMC2, SERPINE1, IPPK, PMPCB, ATF4, EIF1AD, INCENP, RHOU, ACSBG1, RPS15A, IKBKG, NSMCE1, FXYD5, ASS1, TAF15, VEGFD,
NEK2, CHCHD4, EFEMP1, ASF1B, ALDH1L2, TINF2, TRIB1, CCNB2, LRRN3, CCT7, ITGA6, BLOC1S2, PSMC3IP, PSTPIP2, E2F6, ODC1, DLST, ABCB1, RPL6, CCDC34, IRF5, FTSJ3, C16orf89, CDCA7, ZCCHC3,
CDCA4, POLD4, LIG1, CRLF3, NRG1, RABGGTB, MCM4, POP1, ENO3, RDM1, TACC3

Decreased expression (644):
AAK1, ABCA1, ABCB9, ABCG1, ABI3BP, ACKR4, ACSF2, ACTN3, ACTR3B, ADAM12, ADAM23, ADAMTS16, ADAMTS4, ADAMTS5, ADAMTS9, ADAR, ADARB1, ADCY9, ADD2, ADGRB2, ADGRF1, ADGRF5, ADGRL1, ADIPOQ, ADORA2B,
AFAP1L2, AFDN, AGO1, AIFM3, AK5, AKAP12, AKAP13, AKAP19, AKNA, ALPK1, ALPL, ALX3, AMIGO2, ANGPT4, ANK2, ANKRD44, ANKRD63, ANPEP, ANTXR1, ANTXR2, AOC3, APLP2, APOBEC1, APOBEC3H, APPL2,
ARHGAP24, ARNT, ARRB1, ARRDC4, ARSB, ATF7IP, ATP6V0D2, ATP6V1B2, ATP8B1, ATXN1, B2M, B3GLCT, BCL2, BCL6B, BFSP1, BFSP2, BICC1, BLK, BMPER, BRD1, BRIP1, BSN, BST2, C12orf75, C20orf144,
C2orf42, C3orf70, CACNA1G, CACNA1H, CACNG2, CAMK2N1, CAPN6, CARNS1, CASTOR2, CCDC154, CCDC80, CD200, CD226, CD302, CD63, CDC14A, CDH11, CEMIP2, CERS4, CHKA, CHRNG, CHST15, CHST2, CLCA2, CLCN6,
CLMP, CMPK2, CMTM3, COL15A1, COL19A1, COL20A1, COL27A1, COL3A1, COL4A1, COL5A3, COL6A5, COL8A2, COLEC12, COQ8A, CORO1A, CPE, CPEB3, CPED1, CPLX2, CRABP1, CRB3, CREB3L2, CROCC2, CSDC2, CSF2RB,
CTNNB1, CTNS, CTSK, CTSL, CTSO, CXCL12, CXXC5, CYP26A1, CYP26B1, CYP2F1, CYP2S1, CYP4V2, CYSLTR2, CYTH3, DAAM2, DAG1, DCAF8, DCLK2, DDAH2, DDI2, DGKA, DHX58, DIO2, DIS3L2, DIXDC1,
DKK3, DLL1, DMRTA2, DNAI2, DNMT3A, DOCK10, DOCK4, DOCK9, DPP7, DPT, DPY19L3, DSTYK, DTX3L, DTX4, DUSP29, DZIP1, EBF1, ECM2, EDNRA, EEPD1, EFCC1, EFHD1, EGFL6, EGFR, EGR1,
EGR2, EGR3, ELAPOR2, ELMO1, ENPP1, ENPP2, ENPP5, ENTPD2, EPAS1, EPB41L3, EPDR1, EPM2A, EPN2, ERLN, ERMP1, ERN1, ERRFI1, ESM1, ESR1, EYA1, EZH1, FAM117A, FAM13C, FANCD2OS, FAP,
FAT4, FBLN1, FBN1, FBXL17, FBXL2, FBXL20, FBXO32, FBXO40, FCHO1, FGFR2, FLT3, FLYWCH2, FMOD, FNIP2, FOXF1, FOXN3, FRYL, FZD5, GAB2, GABRG3, GADD45A, GAS6, GCNT1, GCNT4, GDF11,
GDPD2, GFPT2, GGT5, GJA1, GJA5, GLB1L, GNB4, GNPDA1, GPC6, GPM6B, GPNMB, GPR137B, GPR153, GPR161, GPRASP2, GPX3, GRAMD1B, GRAMD2B, GRM1, GSDMD, GXYLT2, GYG1, H6PD, HAP1, HCN4,
HEATR5B, HERC2, HES1, HEXA, HEXB, HJV, HLCS, HOPX, HOXA11, HP, HPCA, HSD11B2, HSF4, HTRA1, HVCN1, ICAM4, ICMT, IFIH1, IFNGR2, IGF1, IGF2, IGF2BP1, IGF2R, IGFALS, IGFBP4,
IGFBP5, IGLON5, IL16, IL17RD, IL2RB, IL36R, IL6R, INPP4B, INSIG1, IRAG1, IRF2, IRF7, IRF9, IRS1, ISG15, ISLR, ITGA1, ITGA10, ITGA11, ITGAD, ITGAL, ITGBL1, ITM2B, ITPR1, ITSN1,
JAG1, KANK1, KAT6B, KBTBD11, KCNT2, KCTD12, KDM5B, KIAA1217, KIF13B, KIF1A, KISS1R, KLF9, KLHDC9, KLHL3, KNG1, L3MBTL1, L3MBTL3, LAMA2, LAMA3, LAMP1, LGR5, LHFPL2, LHX5, LIPG, LIX1L,
LMO2, LMO7, LPCAT2, LPIN1, LRBA, LRCH1, LRMDA, LRP4, LRP6, LRRC17, LSS, LY6D, LY6E, LY6G6C, MAB21L3, MAF, MAGI2, MAMDC2, MANBA, MAP3K5, MAP4K4, MAPK8IP2, MAPKBP1, MAS1, MATN2,
MC5R, MDFI, MEF2C, MEGF10, MERTK, MEX3A, MFAP2, MFSD11, MGAT3, MGP, MIA, MIMS2, MINDY4, MLANA, MME, MMP13, MMP14, MMP2, MOB3B, MPZL1, MR1, MRO, MTSS2, MUC2, MUC5B,
MX1, MYCBPAP, MYD88, MYH10, MYLK, MYO18B, MYO1D, MYO1E, MYO6, MYO7A, MYOM1, NEURL1, NFATC4, NGFR, NIPAL4, NOD1, NOTCH3, NPC1, NPC2, NREP, NTN5, NUAK1, NXPE4, OAS3, OGDHL,
OLFM2, OLFML2A, ONECUT1, OPALIN, OR4K5, OSBPL5, OSCAR, P2RX4, P2RY1, PACS2, PAG1, PAOX, PAPPA, PARP11, PARP12, PARP14, PARP8, PARP9, PAWR, PAX6, PCDHB15, PCDHGC5, PCP4L1, PDE4D, PDE9A,
PDGFC, PDGFRA, PDGFRL, PELI3, PF4, PGF, PHEX, PHYHD1, PI15, PIK3C2B, PIK3R3, PIP4K2C, PITPNC1, PKD2, PLA1A, PLAC8, PLB1, PLEKHA4, PLEKHA6, PLEKHB1, PLEKHH2, PLVAP, PLXDC1, PLXDC2, PLXNB1,
PLXNC1, POFUT4, POSTN, POU6F1, PPARGC1B, PPIC, PPP1R12B, PPP1R3C, PRDM11, PRTN3, PSMB8, PSMB9, PSME1, PTCH2, PTPRN2, PYROXD2, R3HDM1, RAB19, RAB31, RAB36, RAI14, RAMP2, RAPGEFL1, RAPSN, RARRES2,
RASSF2, RCAN2, RECK, RERG, RETREG3, RFLNB, RFTN2, RGL1, RHOBTB1, RIGI, RIN2, RINL, RNF150, RNF213, RREB1, RSPO3, RSPO4, RTL5, RTP4, RUFY3, RUNX1T1, RUNX2, S100B, S1PR1, SALL2,
SCARA3, SCN2A, SCRN1, SEC14L3, SEMA5A, SEMA7A, SEPTIN6, SERAC1, SERPINE2, SERTAD4, SESN1, SFRP1, SFRP4, SH3PXD2A, SH3PXD2B, SLC17A5, SLC22A17, SLC29A3, SLC2A4, SLC30A1, SLC37A3, SLC43A2, SLC44A2, SLC46A3, SLC52A3,
SLC7A2, SLC9A9, SMARCA2, SMCO3, SMG6, SMPDL3A, SNCAIP, SNED1, SNTG1, SNX30, SORCS3, SORT1, SOX4, SP100, SP7, SPARCL1, SPATA13, SPATA2L, SPG21, SPRING1, SPRY1, SPRY4, SRGAP2, SRGN, SRL,
SRRM2, SS18, SSH2, ST3GAL4, ST6GAL1, ST8SIA6, STAT1, STAT2, STEAP4, STK31, STXBP5, STYXL2, SULF1, SVEP1, SVIL, SYCP2, SYNGR1, SYNJ1, TAC4, TACC1, TBC1D24, TBC1D4, TBC1D9, TCN2, TDRD6,
TEC, TEK, TENM4, TET3, TFCP2, TGFB2, TGFB3, TGFBR3, THUMPD2, TIFA, TMEM121B, TMEM131L, TMEM132B, TMEM140, TMEM156, TMEM176A, TMEM176B, TNC, TNFRSF21, TNRC18, TOR1AIP1, TOR3A, TP53INP2, TPP1, TRABD2B,
TRAF5, TRAM2, TRIM21, TRIM25, TRIM56, TRPC7, TSC22D3, TSPOAP1, TUNAR, UBA7, UBR2, USP18, USP42, USP6NL, VAV3, VPS13C, VPS13D, WASHC3, WDFY1, WDR7, WNT16, WSCD2, XAF1, XDH, YEATS2,
YPEL2, ZBTB24, ZBTB46, ZBTB8A, ZC3H12B, ZFP14, ZFP36L1, ZG16, ZNF142, ZNF423, ZNF521, ZNF608, ZNF618, ZNF704, ZNF821, ZNFX1, ZNHIT6, ZSCAN21, ZSWIM6

Study: GSE203308
Link: https://rummageo.com/term-search?q=GSE203308
